Gene list: CRCGN013_HEPG2_24H:F18
Species: Homo sapiens
Database: Harmonizome dataset Carcinogenome Chemical Perturbation Carcinogenicity Signatures
Description: (1s,2s)-2-(1-methyl-2-oxohydrazino)-1-phenyl-1-propanol 0.62 um perturbation at 24 h in HEPG2 (Carcinogenome)
Set type: small molecule perturbation
Association: gene-small molecule perturbation associations by differential expression of gene following small molecule perturbation
Measurement: gene expression by L1000 assay

Increased expression (25):
- LCN2 (lipocalin 2)
- ABCC5 (ATP binding cassette subfamily C member 5)
- STK10 (serine/threonine kinase 10)
- MAMLD1 (mastermind like domain containing 1)
- INPP4B (inositol polyphosphate-4-phosphatase type II B)
- MYLK (myosin light chain kinase)
- CXCL2 (C-X-C motif chemokine ligand 2)
- KLHL21 (kelch like family member 21)
- PPARG (peroxisome proliferator activated receptor gamma)
- UBQLN2 (ubiquilin 2)
- CBR3 (carbonyl reductase 3)
- PEX11A (peroxisomal biogenesis factor 11 alpha)
- ADGRE5 (adhesion G protein-coupled receptor E5)
- MAP7 (microtubule associated protein 7)
- PRR15L (proline rich 15 like)
- PPP1R13B (protein phosphatase 1 regulatory subunit 13B)
- HEATR3 (HEAT repeat containing 3)
- ZNF589 (zinc finger protein 589)
- TIAM1 (TIAM Rac1 associated GEF 1)
- HLA-DRA (major histocompatibility complex, class II, DR alpha)
- ENTPD6 (ectonucleoside triphosphate diphosphohydrolase 6)
- ZFYVE16 (zinc finger FYVE-type containing 16)
- SFTPB (surfactant protein B)
- RAB20 (RAB20, member RAS oncogene family)
- TCFL5 (transcription factor like 5)

Decreased expression (21):
LDHD NT5DC2 IARS2 GNAS FBXL12 CCNB2 DNAJA3 KDM3A NGRN OXA1L ST6GALNAC2 TRIB3 CDC20 FIS1 ADI1 TLCD3A CNDP2 ZNF586 EIF5 DNAJB6 ERCC4
